Organism: Mus musculus
Source: Enrichr library RNAseq Automatic GEO Signatures Mouse
Set type: genes differentially expressed between conditions of a GEO RNA-seq study

Up-regulated or higher (249):
Abcb10, Abcb4, Abcb6, Abcg2, Abcg4, AC149090.1, Acaa2, Acat1, Acmsd, Acp1, Acsl1, Acsl6, Adam10, Add2, Adgrg7, Agtr1a, Alad, Aldh1a1, Ammecr1, Ampd3, Ank1, Aplf, Apol10a, Apol8, Aqp1,
Arhgap18, Arhgap23, Arhgef12, Arl4a, Arpc1b, Asb17, Asns, Aspm, Atg4a, Atp5if1, Atp7b, B3glct, Bag1, Bag2, Blvrb, Bola3, Bsn, Btg3, C1qtnf12, Ca2, Carhsp1, CCL21C, Ccnb2, Ccne2, Cd209b,
Cd300c2, Cdca3, Cdkn3, Cela1, Cenpp, Cep164, Cep76, Cercam, Ces2g, Chac2, Ckap2, Clca3a1, Clcn2, Cldn13, Coch, Col18a1, Cox6b2, Cpox, Cracd, Creg1, Ctse, Cul4a, Daam1, Dclre1a, Decr1,
Dek, Dhrs4, Diaph3, Dkkl1, Dscc1, Dynlt1b, Dyrk3, Eci2, Efcab7, Elf4, Endod1, Enpp3, Epdr1, Epor, Erdr1x, Ermap, Etfa, F8, Fam234b, Fam241a, Fbxl9, Fbxo3, Fbxo30, Fbxo7, Frat2,
Fuca2, Fundc2, Fzd1, Galnt12, Garem1, Gata1, Gclc, Gclm, Gfi1b, Gm10384, Gm14219, Gm21748, GM21860, Gm28438, Gm8941, Golm1, Gpsm2, Gstm5, Gsto1, Hmga2, Hmgb3, Hmgcs2, Hmgn5, Idi1-ps1, Igfbp7,
Ighv7-1, Igkv7-33, Il1rl1, Inhca, Ino80c, Ints10, Kif18a, Klf1, Klf9, Klhl23, Klra7, Leprot, Macir, Man2b2, Marchf8, Mboat2, Memo1, Metap2, Minpp1, Mki67, Mns1, Mocs1, Mt1, Myh10, Myo1d,
Nadk2, Naip5, Ncapd3, Ncr1, Nmnat3, Nnt, Nqo1, Nqo2, Nudt19, Nudt4, Nusap1, Nxpe2, Optn, Pck2, Pcx, Pcyt1a, Pdia2, Pfkm, Pheta2, Phf10, Phka2, Pi4k2b, Pklr, Pla2g12a, Pnp2,
Prdx2, Prkar2b, Prss50, Psmf1, Rab43, Rab4a, Radx, Rbm3, Rhag, Rnasel, Rpl10, Rrm2, Ryr3, Samd14, Scoc, Scrn3, Sec14l2, Selenbp1, Septin8, Sh2d4a, Sh3tc2, Siae, Slc14a1, Slc22a23, Slc25a21,
Slc26a1, Slc38a5, Slc39a8, Slc5a2, Slc5a9, Slc66a3, Slit3, Smim1, Sparcl1, Spire1, Ssx2ip, St3gal5, St7, Stard10, Stom, Suclg2, Svip, Taf10, Tal1, Tars3, Tbrg1, Tceal8, Tfrc, Tlcd4, Tlnrd1,
Tm7sf3, Tmem14c, Tmem9, Tpbgl, Tspan12, Tspan33, Tspan8, Tspo2, Tuft1, Tusc1, Txnrd2, Ubac1, Ube2e3, Urod, Usp25, Usp46, Uxs1, Wdr86, Xk, Zfp868, Zfp991, Zfp992, Zfpm1, Znf41-ps

Down-regulated or lower (248):
2210017I01Rik, 9830107B12RIK, AC132444.1, Acsbg1, Adcyap1r1, Ago3, Ahnak, AI593442, Alox5, Angptl1, Arhgap4, Arid5a, Art2b, Atp6v0b, Avpr2, AW822252, Baiap3, BC064078, Bcl11b, Bcl6, Btnl2, Cacna1i, Card11, Cbarp, Ccl21d,
Ccn1, Ccr6, Cd22, Cd40, Cd5, Cd6, Cd69, Cd72, Cd8a, Cd8b1, Cfap46, Cfap96, Chd2, Cisd3, Clcn6, Clec2f, Clec2g, Cnih3, Cxcr3, Cym, Cyp4f18, Degs2, Dennd5b, Dgat1, Dmxl2,
Dnah8, Dnase1l2, Duxbl1, Egr1, Entpd4, Epha5, Fcgr2b, Ffar1, Foxp2, Galnt9, Garin3, Gimap1, Gimap3, Gimap4, Gimap7, Gja5, GM10172, Gm10600, Gm11331, Gm11346, Gm13301, Gm15459, Gm16867, Gm19203, Gm21451,
Gm2427, GM28048, Gm29013, Gm3052, Gm3755, Gm4294, Gm5859, Gpr15, Gpr183, Gvin-ps6, Gzmk, H2-DMb1, H2-DMb2, H2-K2, H4c17, Hmox1, Ifi208, Ifitm6, Igha, Ighg1, Ighg2b, Ighg2c, Ighv1-34, Ighv1-53, Ighv1-54,
Ighv1-55, Ighv1-64, Ighv1-69, Ighv1-72, Ighv1-76, Ighv1-81, Ighv1-82, Ighv14-3, Ighv2-6, Ighv2-9, Ighv3-6, Ighv5-4, Ighv9-2, Igkv1-110, Igkv1-117, Igkv11-125, Igkv17-127, Igkv2-109, Igkv3-1, Igkv3-10, Igkv4-57, Igkv4-57-1, Igkv4-74, Igkv4-91, Igkv8-19,
Igkv8-21, Igkv8-30, Igsf11, Il10ra, Il21r, Il27ra, Il4i1, Il4ra, Inpp4a, Insl3, Itgb6, Itgb7, Itpr2, Jhy, Kif5c, Kmt2a, Kmt2c, Kmt2d, Krt83, L1td1, Lat, Lck, Ldlr, Lpar2, Lrrk2,
Lta, Ly6k, Lyst, Macf1, Map4k1, Mcpt8, Mefv, Mier2, Mif4gd, Mllt6, Mmp8, Mmp9, Mpnd, Mt3, Mvd, Myadm, Mycbp2, Myt1l, Nbeal2, Ncf1, Nfkb2, Nlgn1, Padi4, Parp3, Pbx2,
Pbx4, Pcbp4, Pde11a, Phex, Phyhipl, Pi16, Pik3cd, Pim2, Pira1, Plac9, Plec, Pltp, Podnl1, Pou2f2, Pou3f1, Ppm1n, Prss34, Pstpip1, Rab11fip4, Rab44, Rab6b, Rasgrp4, Recql5, Retnlg, Rfx1,
Rgs17, Rhoh, Rhox8, Rnf144a, Rnf157, Rorb, Saa3, Scart2, Scd2, Scn2b, Sema7a, Sfi1, Shank1, Slc27a4, Lat2, Slc9a7, Smg1, Snx8, Sorl1, Sp140l1, Srpk3, Stat4, Syt11, Syvn1, Tbx21,
Themis, Thy1, Tlr12, Tmem254, Tmem38a, Tmem52b, Tmsb10, Trac, Traj2, Trav15d-1-dv6d-1, Trim46, Tspyl2, Tspyl4, Ttbk1, Uchl1, Utp14b, Wnt4, Xlr3b, Zbed6, Zbtb37, Zfp365, Zfp369, Zfp608

Set: Elf4 Plasmodium Yoelii 17Xnl GSE121037 1
Study: GSE121037
